Experiment: KLF15 KO MOUSE GSE53231 CREEDSID GENE 446 DOWN
Species: Mus musculus (genes given as human orthologs)
Database: ChEA3 benchmark signatures
Content: genes that go down after a single transcription factor is knocked out, knocked down or overexpressed (GEO study)

Genes (302):
ABCA2, ABCC9, ACAA2, ACOT1, ACOT2, ACOX1, ACSL1, ADD1, ADHFE1, ADRA1B, AHCYL1, AK3, AKAP1, AKT1, ALDH4A1, ALDH6A1, ALDOB, ALKBH5, AMD1, ANK1, ANO10, ANP32A, APBB1, APLP2, APOE,
AQP1, ARF1, ARHGAP10, ARHGAP20, ASB8, ATM, ATP8A1, B3GNT2, BABAM2, BACH2, BCAM, BCAT2, BCKDHB, BDH1, BICD2, BSG, C1QA, CACNB2, CAVIN2, CCND3, CCNDBP1, CCNI, CD34, CD99, CEP85,
CKAP5, CMTR1, COPS6, CORO6, CPD, CPT1B, CREG1, CSDE1, CSNK1E, CTNNB1, CTSF, CUL3, CYGB, DAG1, DBT, DCAKD, DCN, DCTN1, DDIT4, DGAT2, DUSP18, DYNC1LI1, DYNLT3, ECHS1, EDNRA,
EFNB3, EHHADH, EIF4A1, EIF5A, EMCN, ENPP5, EPN2, FAH, FAM81A, FASTK, FBLN1, FBN1, FBP2, FBXO32, FBXO8, FITM1, FLI1, FXYD1, FZD4, GABARAP, GALNT2, GATA4, GATA6, GCDH, GET3,
GNA12, GORASP2, GOT1, GOT2, GPCPD1, GPHN, GSTK1, GSTM1, GSTM2, GUCY1B1, H1-0, HADHA, HCCS, HDAC11, HERPUD1, HK1, HMGCS2, HSPB7, IDH3A, IFNGR2, IFT70B, IGF2R, IMMT, ISCA1, ISLR,
ISOC1, ITGA6, ITGB1, IVD, JPH2, KCNIP2, KCNJ11, KIF13A, KIF21A, KLF15, KLHL24, KPNA3, KYAT3, LAPTM4A, LDB1, LGALS3BP, LGALS4, LGALS8, LGALS9, LIMS1, LIMS2, LIPE, LPCAT3, LTBP4, LUM,
MALAT1, MAP3K4, MAP3K5, MCCC2, MCRIP2, MEF2A, MEF2C, MLF2, MLYCD, MRPL9, MSN, MXI1, MYH6, MYL9, NAMPT, NEDD4, NEO1, NPC1, NUDCD3, OAZ2, OGN, PCCB, PCMTD1, PCMTD2, PCP4L1,
PCSK6, PCYT1A, PDE2A, PDE4DIP, PDE7A, PDHA1, PDIA3, PDK2, PECAM1, PEF1, PEX19, PFDN1, PFKFB1, PFN1, PHOSPHO2, PIK3R1, PIN1, PJA2, PKIA, PKNOX1, PLBD1, PLEKHF1, PLN, PLPP7, PM20D1,
PPARA, PPARGC1A, PPARGC1B, PPIL2, PPP1CA, PPP1R3C, PPP4C, PRDX6, PRMT5, PRNP, PRPF8, PRPS1, PSAP, PSMD8, PSME4, PTEN, PTGR2, PUM1, PXMP2, RAB12, RAB18, RAB3A, RABAC1, RAD23A, RALGAPA1,
RANBP9, RARB, RASAL2, RBFOX1, RBL2, RBM6, RBPMS, RETREG1, RGS2, RGS5, RHOB, RHOJ, RNF13, RNF167, RRAGA, RSL1D1, RTN2, S1PR1, SARS2, SCN5A, SEC14L1, SELENBP1, SERINC1, SGCA, SGMS1,
SGTA, SHANK3, SIRT2, SLC25A11, SLC25A13, SLC25A42, SLC27A1, SLC29A1, SLC2A4, SLC38A3, SLC46A3, SMYD1, SNRPN, SOD3, SORBS1, SP3, SPARCL1, SQSTM1, SRSF5, STOM, SUCLG2, SWI5, SYNPO2, TBX5, TCF25,
TECR, TFB2M, TIPRL, TLE5, TMBIM4, TMCC3, TMEM242, TMEM38A, TNRC6B, TNS1, TOMM40, TPR, TRIM35, TRMT5, TSC2, TSPYL1, TTC1, TXNIP, UBE2D1, UCP3, ULK1, USP8, VEGFB, VPS72, ZBTB20,
ZFYVE21, ZNFX1
